SYK_druginhibition_281_GSE43510
Homo sapiens, Harmonizome dataset GEO Signatures of Differentially Expressed Genes for Kinase Perturbations

Study: GSE43510
Link: http://www.ncbi.nlm.nih.gov/geo/query/acc.cgi?acc=GSE43510
Set type: kinase perturbation
Association: gene-kinase associations by differential expression of gene following perturbation of kinase
Measurement: gene expression by microarray

Increased expression (300):
USP28, EDEM1, IMPDH2, PTP4A2, CRYBG3, HMMR, KNTC1, SMIM20, METTL23, BTN3A2, PMAIP1, RBM26-AS1, STK24, TMEM245, IFT57, RGS1, SERINC3, CREB3L2, GINS2, CPSF3, DDB2, TRAPPC8, CCDC28A, FYRD1, OSR2,
TULP3, CEP44, ZBTB48, RETREG3, GSAP, ACTR10, DHTKD1, TMEM263, TTC17, NFS1, LRCH1, ANKS3, PLCL2, MAN1B1, DENND6A, HEATR5B, CIRSR, NDC80, COX7A2, ECI1, ARHGAP19, PCGF5, KIF3A, RIMKLB, MAU2,
TCF4, HSPA13, EIF2AK1, ATM, DSTN, APLP2, UBXN6, DYNLRB1, PNISR, GATAD1, RNF13, COQ10A, ATMIN, NSMCE1, PDE4B, PSAP, CD27, HDDC3, MME, UBL7, REXO2, AGGF1, GLT8D1, PPP1R16B, JAK1,
SYNRG, ADPRM, CRIPT, MYNN, DGKD, INPP5D, MZT2B, CETN3, MTIF3, SDCBP, DMTF1, KATNB1, MXI1, PRDX5, POLR2G, RSPRY1, HINFP, CDC16, ANAPC16, FANCG, EIF1, METTL3, SDHAF4, PEX1, S100PBP,
MAD1L1, GADD45A, IGF2R, CRLF3, UNKL, HRK, EXOC4, BICD2, MTERF4, ANKIB1, FOXP1, FAM8A1, CCNI, DECR1, UCP2, ITM2B, SAV1, SNHG6, TMED1, NOA1, INTS11, CREBL2, ZC3H14, CLK2, CEP76,
HDHD2, RFC5, FIS1, SQOR, RASSF6, HECA, BIRC2, WASF2, HYLS1, TMEM243, AACS, BBS2, LRIG1, SS18L1, RCN2, DERA, TIFA, NOP53, LYPLAL1, SEC11A, RPL30, RRM2, TCF19, TMEM50A, MYLIP,
MBTPS1, GOLGA2, ANKRD13A, ST3GAL5, ZWINT, PILRB, TSNAX, SLC35A1, NCAPD3, VPS45, AKR7A2, B2M, VPS51, CCNDBP1, KHNYN, RPS27L, NAA35, COX6C, HS1BP3, MRPL10, CAPRIN2, CBR4, SETD1B, SLC25A14, RBKS,
NCAPG, PAIP2, ZNF600, MYO9A, PCMTD2, DHX40, OGA, SFR1, ELP4, PRKCB, E2F7, IGBP1, TKFC, PPIL3, BLCAP, GLIPR1, GNE, NPEPPS, VPS25, BCAP29, RASA1, CNP, RNF115, PRXL2A, NUDCD2,
PCYOX1L, RAC1, CENPF, TMEM129, PDGFD, SH3YL1, FAM117A, ANKRD10, MOSPD2, ATG2A, KLHDC2, BCAS4, RGS10, SVBP, SPSB3, UVSSA, CREB3L4, TBCB, TOPBP1, OAS1, MYCBP, YIPF5, TRADD, WDFY4, NCK2,
MAN2B2, AP3M2, ZNF274, N4BP2, PIGH, RPL11, CTSA, C2CD5, RPL35A, PTTG1IP, QARS, KCTD18, PTPRA, FN3KRP, RAB2B, SLC35A5, LYN, ERMP1, RANBP9, AP2A2, TOP2A, SLC25A40, WDR45B, PIEZO1, ESPL1,
PSMB4, SYK, MAP4K5, ASAH1, DCTN3, DVL2, SPTLC3, IST1, CLPS, POLR2A, MED14, AHCYL1, STAMBP, KRCC1, CRYGS, ZC3H7A, RCBTB1, FZR1, CAMK2N2, CEP19, DEPP1, KLHL9, TSLIG2, THOP1, CCDC112,
PIM1, SLC35B3, CIRBP, SUPT4H1, LSM7, HENMT1, CSTPP1, AP3B1, HERPUD2, ESR2, DYNC1LI2, CCDC90B, PSME1, TMEM60, SPATA7, POLR3GL, GALNT12, TMEM14A, WBP1L, TMEM107, PJA2, RADX, BMP7, MICB, STK36

Decreased expression (300):
MEF2C, CERS2, LOC102725284, TCL1A, SYNCRIP, UBE2J1, MS4A1, PWP1, WEE1, SRSF7, FARSA, EBF1, LYAR, CLPTM1L, CHD4, PNPT1, MED27, HACD3, MLX, PAK1IP1, AK2, SMIM12, MTHFD1L, DDX20, MEF2D,
PPP1CA, SMAD3, HSPA9, ARPC5L, DDX39A, ZC3HC1, TSR1, CAPRIN1, TCP1, HSPH1, PPID, UBC, EBP, ID3, GNAS, PDK1, IPO11, SCO2, CCDC138, CHST2, RPP40, WDR43, EVI2B, SLC38A1, TMEM131L,
MANF, PPTC7, TEX10, NOL7, GGA2, DAAM1, HMGCR, PTPRCAP, TMEM97, METTL13, COPRS, COMMD10, CYTIP, SNHG15, TRMT6, FDFT1, DOK3, PDLIM1, NIFK, HSP90AA1, PDIA6, SYPL1, TMC8, PEMT, CD79A,
AHSA1, FAM107B, SUV39H2, ISG20L2, IDI1, CD52, PKIG, PLAA, ERGIC1, MTHFD1, ST13, UCHL5, MRPL34, NIP7, SASH3, YY1, IRAG2, HDAC2, DCUN1D5, WAPL, CCNE1, CIAPIN1, TICAM1, SEPTIN9, ITGA4,
IQGAP2, GPER1, TNFAIP8, ABL1, RIOK1, WWC3, MYH9, MIOS, STRBP, JADE3, ECPAS, TGFBR2, RAD23B, UTP15, DLAT, DDX18, UTP18, GNB1, DDX10, GPRIN1, MYC, DDX41, NEK6, AVEN, MRPS28,
NAGPA, UTP20, RRS1, SERBP1, BCL6, DNAJA1, UBE2V2, TM7SF3, SRFBP1, COA7, TRAF4, TIMM8B, CCDC86, NUDCD1, POLR1B, MRPL18, DAXX, SEH1L, SEPTIN6, SMARCA4, IKBKE, TMPO, LIMA1, METTL16, HSPA4,
ZFAND2A, BLOC1S4, MTO1, GTPBP4, ZBTB2, PDCD2L, SWAP70, ATP1A1, ASCC3, PNP, PLD6, TMEM33, GTF3C4, GSPT1, TIMM17A, TM9SF2, DIPK1A, GEMIN5, PAG1, PROSER1, NIBAN3, BAG2, MAK16, ATAD3B, PSMC2,
DNAJB12, PHGDH, CCDC69, SLC16A6, MARS1, HSPA14, DDX24, FADS1, KPNB1, NAPSB, DTX1, MSANTD4, HPDL, SF3A3, FCRLA, MRPS12, CDK4, DESI1, PSME3, GORASP2, GMFB, ARHGEF18, DNTT, ZDHHC6, STAT1,
LDB1, SF3B3, B3GNT2, FADS3, BANK1, CD19, SBNO1, NUP85, PTPRC, MAP4K1, KDM4B, IHO1, FKBP4, UBQLN1, CDC20, HEATR1, PPP1R18, REEP5, WBP11, TCEAL1, SET, DIP2C, SPATS2L, PIK3AP1, PSMD14,
TMEM70, LIG4, THUMPD1, FTSJ1, VRK1, NF2, MPHOSPH10, PRPF40A, WARS1, EVI2A, LAPTM5, CCNA2, SMARCB1, PHF23, WDR36, USP16, ATIC, USP39, GALNT1, YWHAG, BCAT1, MAPK1IP1L, ATP5IF1, SIDT2, MIEF1,
MEF2A, PTCD3, ATAD3A, EIF3B, YTHDF1, SYNGR1, CDC6, NUFIP1, SLC9A6, RMDN3, MSMO1, DDX21, ARL3, FERMT3, NFE2L2, WDR1, URB2, GPR18, BID, GRPEL1, FTSJ3, JPT1, NSDHL, ABCE1, MRPL38,
MRPS35, TUBA1C, MRPL16, CHMP2B, MRS2, CD5, PNO1, TASOR2, HK1, MRPL4, EBNA1BP2, KCTD20, SLC7A11, IKZF1, BEND4, PGK1, SSU72, SRSF6, CTSC, LY86, DIPK2A, NUP205, CLTC, SLC38A5, HMGB1
